# BRD-K61033289_15-Deoxy-?12,14-prostaglandin J2_HCC15_6.0_h_10.0_um

Organism: Homo sapiens
Source: Harmonizome dataset LINCS L1000 CMAP Signatures of Differentially Expressed Genes for Small Molecules
Set type: small molecule perturbation
Association: gene-small molecule associations by differential expression of gene following small molecule perturbation
Measurement: gene expression by L1000 assay

Increased expression (70):
1060P11.3 A2M ACAA2 ADA2 ADGRF5 ASPN ATF3 ATP11B AZGP1 CD200 CD40 CD55 CD74 CEP15 CHAC1 CHI3L1 CLCA4 CNPY3 COL4A5 CP CPE CRABP2 CRISP3 CYP4B1 DEPP1
DIPK1A ERBB2 GATA3 GUSBP11 HMOX1 HPGD HSPA1A HSPA6 HSPH1 IGHD IGHM IGKC IGKV1-5 IGKV4-1 IGL IGLJ3 IGLL3P IGLV2-23 IGLV3-19 ITM2C KRT19 KRT23 LOC100505650 LPAR6 ORC1
PCP4 PIP PLEKHM1 PON3 PXDN RCBTB2 RTN2 S100A8 SCGB1D2 SCGB2A2 SCPEP1 SDC1 SPON2 ST6GAL1 STON1 TCEA2 TCL1A UGP2 VTCN1 YBX3

Decreased expression (40):
RPS26, S100A2, MSX1, LRBA, ID1, SRPX, MET, FBXO11, TCN1, PDGFC, S100A6, ELK3, DKK1, NRIP1, SFRP1, ALDH3A1, F3, SEL1L3, PTGES, BST2, GSTM3, EIF1AY, EMP3, SORD, CDH2,
NRN1, AKR7A2, GSTP1, CST3, BUD23, SORBS3, HOXC6, SERPINE2, TFF3, DDX3Y, GANAB, LARS1, SNHG32, CRIP1, RBP1
